# SA-1459714

Organism: Homo sapiens
Source: Harmonizome dataset LINCS L1000 CMAP Chemical Perturbation Consensus Signatures
Set type: small molecule perturbation
Association: gene-small molecule associations by differential expression of gene following small molecule perturbation
Measurement: gene expression by L1000 assay

Increased expression (1):
- RPS4Y1 (ribosomal protein S4 Y-linked 1)

Decreased expression (2):
PARP2, DNAI2
